Liver Cancer Patients Plasma GSE142987 1
Homo sapiens, Enrichr library RNAseq Automatic GEO Signatures Human

Study: GSE142987
Set type: genes differentially expressed between conditions of a GEO RNA-seq study

Up-regulated or higher (250):
ABCC3, ABI2, ACRBP, ACTN1, ACTR3B, ACVR1, ACVR2A, ADAM9, AKAP19, ALOX12, ANGPT1, ANKRD28, ANO6, ANTXR2, AP000769.1, APP, ARHGAP10, ARHGAP18, ARHGAP32, ARHGAP6, ASAH1, ASAP2, ATP2A2, ATP2A3, ATP8A1,
B2M, BCAP31, BEND2, BEX3, BMP6, C12orf75, C12orf76, C1orf198, CAMTA1, CAVIN2, CCDC175, CCL5, CCR4, CD226, CD9, CD99, CDC14B, CDS2, CLMN, CLN8, CLU, CMTM5, CNST, COL24A1, CPNE5,
CTSA, CTTN, CXCL5, CXCR2P1, CYB5R3, DAAM1, DAB2, DAPP1, DDX11L9, DENND2C, DGKG, DNAJB6, DNAJC16, DNM3, DSE, EGF, ELOVL7, ENDOD1, ENKUR, ERN1, ESAM, F11R, F13A1, F2R, FAXDC2,
FER, FRMD3, GAS2L1, GASK1A, GFI1B, GGTA1P, GLCE, GNAZ, GNB5, GNG11, GP1BA, GP1BB, GP6, GP9, GPR55, GRAP2, GSAP, GUCY1A1, GUCY1B1, H2AC6, H3C10, HACD4, HOMER2, IGF2BP3, ITFG1,
ITGA2B, ITGB1, ITGB3, ITGB5, ITM2B, JAM3, KIF2A, LAT, LCN2, LDLRAP1, LEPROT, LGALSL, LGMN, LHFPL2, LIMS1, LIPH, LMBR1, LOC100421166, LRBA, LRRC32, LRRC8B, LRRC8D, LTBP1, MAP1A, MAP3K7CL,
MARCHF2, MAX, MCUR1, MED12L, MEIS1, MFAP3L, MFSD1, MINDY1, MLH3, MMD, MMRN1, MORC1, MPIG6B, MPL, MPP7, MSANTD3, MT-CYB, MTHFD2L, MYL9, MYLK, NCK2, NEXN, NLK, NOMO1, NOMO2,
NPTN, NRGN, NRIP1, NT5C3A, OPHN1, OST4, P2RY12, PARD3, PBX1, PBXIP1, PCSK6, PCYT1B, PDE3A, PDE5A, PDGFA, PDLIM1, PEDS1, PF4, PGRMC1, PKHD1L1, PLA2G12A, PLXDC2, PNMA1, POLR3G, PPBP,
PRKAR2B, PRKCA, PROS1, PTCRA, PTGS1, PTPRJ, PTPRS, QTMAN, RAB11A, RAB27B, RBPMS2, RDH11, RGS10, RGS18, RGS6, RHOBTB3, RP11-2I17.1, RSU1, RUFY1, SBSPON, SCFD2, SELP, SEMA4D, SEPTIN11, SEPTIN5,
SH3BGRL2, SLA2, SLC18A2, SLC24A3, SLC35E1, SLC44A1, SLC44A2, SLC9A9, SMIM5, SMOX, SNN, SPARC, SPINT2, SPOCD1, SPX, SSX2IP, STON2, SUSD1, SYTL4, TFPI, TGFB1, TGOLN2, THBS1, TIMP1, TMEM140,
TMEM185A, TMEM40, TMEM63A, TNNC2, TPM1, TPP1, TPTEP1, TRAPPC1, TRAPPC3L, TREML1, TSC22D1, TSPAN33, TTC33, TTC7B, TUBA8, TUBB1, UGGT1, VCL, VDAC3, WHAMMP3, WWOX, ZNF185, ZNF271P, ZNF438, ZNF542P

Down-regulated or lower (250):
ABI3, AC006509.7, ACAA2, ADIRF, ADISSP, ADRM1, AIF1L, AIP, AKAP12, APOBEC3G, APOL3, ARPC5L, ARRDC2, ATP5F1A, ATP5MC2, BCL3, BCL6B, BLVRA, BLVRB, BOLA2B, BRMS1, C1orf115, CAMK1, CCDC9, CCL14,
CCND1, CCT7, CD34, CD3E, CD48, CD52, CENPB, CEP112, CHCHD10, CLEC3B, CNN3, CRIP1, DDB2, DNAJB1, DPYSL3, E2F4, EEF1A1, EEF1B2, EEF1D, EEF1G, EHBP1L1, EIF3G, EIF3I, EIF3K, EIF3L,
EPB41L2, ERG, ETV3, EYA1, FAM219A, FAM53B, FBL, FHDC1, FIBP, GBP1P1, GIMAP1, GIMAP2, GIMAP4, GIMAP5, GIMAP6, GJD2, GNG2, GPATCH4, GPKOW, GPM6B, GTPBP4, H1-3, H2AC14, H2AC21, H2BC10,
H2BC18, H4C11, H4C13, H4C4, H4C5, HAGH, HDDC2, HECW2, HMGA1, HMOX2, HNRNPL, ID3, IGFBP5, IL32, IMPDH1, INPP5F, JDP2, JPT1, KIF1C, KLF2, LBH, LCK, LEF1, LGALS1, LGALS9,
LIMA1, LIMCH1, LIMD2, LYAR, LYPD4, MARCKSL1, MATR3, MGP, MIDN, MIX23, MKNK2, MRPL51, MRPL54, MRPS15, MYC, MZT2B, NDUFA13, NDUFS8, NELFE, NET1, NFIX, NHERF2, NKG7, NME2, NOP53,
NOSIP, NSA2, NSMCE1, NT5E, NUP214, OCIAD2, OTUB1, PA2G4, PAF1, PEPD, PIM1, PLK2, PPM1K, PPP1CA, PPP2R1A, PRDX2, PRELID1, PRPF31, PRPF6, PSMB10, PSMD8, PXN, RAB13, RAB35, RACK1,
RAI14, RALA, RANBP1, RARA, RASAL3, RBM3, RBP7, RGS19, RNF152, RP11-628J14.1, RP5-928E24.4, RPL10, RPL10A, RPL11, RPL13, RPL18, RPL19, RPL23A, RPL23AP42, RPL27, RPL27A, RPL3, RPL30, RPL31, RPL32,
RPL35, RPL36, RPL37, RPL37A, RPL38, RPL39, RPL7, RPL7A, RPL8, RPL9P8, RPLP0, RPLP2, RPS10, RPS11, RPS12, RPS13, RPS14, RPS15A, RPS16, RPS17, RPS18, RPS19, RPS2, RPS21, RPS23,
RPS24, RPS25, RPS27, RPS27A, RPS28, RPS29, RPS3, RPS3A, RPS4X, RPS6, RPS7, RPS8, RPS9, RPSA, RSL24D1, S100A4, S100A9, S1PR1, SAMD3, SART1, SKAP1, SLC2A1, SLC2A4RG, SLC4A1, SLITRK4,
SMARCD2, SNCG, SNRPD2, SPTAN1, SRM, SSRP1, SWAP70, SYNPO, TBX21, TESC, TMSB10, TNFSF12, TRAK2, TRBC2, TRDC, TRIAP1, UACA, UFC1, UTP14A, VAT1, VPS51, WWTR1, ZAP70, ZEB1, ZNF609
